Organism: Homo sapiens
Source: BioGRID ORCS
Library: Avana (CRISPRn, knockout, Cas9)
Format: Pool, negative selection
Genes scored: 17670
Analysis: CERES
Hit criterion: Score.2 (FDR) < 0.05
Study: Meyers RM (2017), PMID 29083409

Hits (1810):
SNRPD1, PSMB3, PSMA6, SARS1, CCT3, YRDC, UTP15, PSMD14, PSMD7, YARS1, FARSB, EIF2S1, RPL12, TBC1D3C, RPL37, ATP6V1B2, PSMA3, DBR1, PHF5A, KPNB1, UTP4, SNRNP200, WDR82, DHX8, PSMA1,
CDC45, RAN, DPAGT1, RPL23, SMU1, ESPL1, SF3B4, LYRM4, BUB3, EEF2, SS18L2, VCP, MAK16, CDC123, ATP6V1F, KIF11, PRPF19, RRM2, SNRPB, ANKLE2, PPWD1, NEDD1, CCT4, SF3A2, VPS25,
PSMB5, PSMB6, SF3A1, RRM1, PDRG1, CHAF1B, DDB1, TXNL4A, ZPR1, DYNLRB1, POLR2L, RUVBL1, LRR1, ETF1, SUPT6H, GINS2, DTYMK, TARS1, RNPC3, SRSF2, CDC16, POLR2E, RPS11, LUC7L3, POLR3H,
CDK7, XRCC6, PSMB4, SNRPF, PRPF8, LSM2, ISY1, TIMELESS, EIF2B3, PSMA2, BUD31, INTS11, ATP1A1, RPL14, POLR1C, PAFAH1B1, WDR18, RCC1, POLD3, SPC24, POLR3A, WDR43, MMS22L, MYC, NIP7,
SNU13, RPS20, ATP6V0C, NEDD8, ANAPC11, PRPF31, CHEK1, TRMT112, PSMA5, HNRNPK, POLR3B, TUBB, POLR1A, SNRPA1, PDCD2, AIRIM, OSGEP, PELP1, RPL18, BRF2, DDX49, TOP2A, TBC1D3H, NOP58, CPSF4,
RPL19, NCAPG, RFC2, POLR2A, MASTL, RACK1, ARL2, CDK1, DONSON, POP5, NUDT21, RPS29, TRAPPC3, PCNA, COPG1, MTREX, NOP2, ACTL6A, KARS1, YJU2, COPA, CLNS1A, CDC27, CIAO3, SYS1,
CLTC, RPL11, CHMP6, SF1, TUBGCP2, PFDN2, MIS18A, ALG11, CPSF1, WEE1, SOD1, RBM22, RPS13, PUF60, MTBP, LTO1, PRMT1, RPL8, EIF3CL, COPB1, METTL16, INTS3, FOXD4, TIMM10, FAU,
RPL3, NARS1, RPA1, COPS6, COPB2, RPL7, DNAJC17, AARS1, PRELID1, QARS1, DDX56, TRRAP, RPL27, PMPCB, RRP12, RNGTT, RPLP2, CDC7, RPL9, SAE1, FBL, HNRNPH1, WDR75, EIF3A, COPS5,
CENPN, POLE2, DHX37, XAB2, CDC5L, INTS9, HSPA9, RPL10A, PLK1, NELFB, CDCA8, NPLOC4, MVK, TANGO6, GGPS1, UBTF, CARS1, SDE2, RPL4, NCBP2, NFS1, CRCP, TRNT1, XPO1, RUVBL2,
RPL32, SPOUT1, RPS9, SBDS, SNRPD2, TAF1C, CKAP5, WDR74, POLR3K, GPN2, ATP6V1G1, ORC6, POLR2J, RPS15A, RSL24D1, WBP11, TXN, ALG2, DDX55, RPL31, PRPF6, SNRNP25, POLR2C, ATP6V1A, AFG2B,
INTS6, PMPCA, U2AF1, GUK1, TSR1, MCM2, SF3B3, MED8, HEATR1, CCND1, CNOT3, RBM25, SMC2, NOL10, DDX54, MCM5, NUP85, URB1, LSM8, ELOB, ATP2A2, ALDOA, RPS16, CCNA2, PSMA7,
PSMD3, SEC13, RPP21, SRSF3, TUT1, BCL2L1, DTL, RPL37A, MARS1, WDR12, HAUS1, RPS6, NUF2, HAUS5, HARS1, EXOSC8, ISCU, SFPQ, PSMD4, USP5, ATP6V0B, SSRP1, SNRPE, PDCD11, WDR55,
PAK1IP1, CDC20, RSL1D1, DDX10, SSU72, GEMIN5, MRTO4, RBM8A, UTP20, PSMC3, SRSF7, SBNO1, POLR2I, PRMT5, ARIH1, MED30, EIF4A1, TONSL, EIF3I, BUD23, IARS1, ADSL, EIF3B, TPX2, ELP5,
UBL5, ELP6, POLE, RABGGTA, SEPHS2, NOC3L, PRPF38A, CWC22, MCM7, THAP1, RPN1, COPS3, DHX33, TCP1, TTC27, EIF3E, PPP2R1A, ZBTB11, IMP4, CIAO1, DUT, IK, EIF3G, U2AF2, EIF3M,
ZMAT2, GINS1, CHMP2A, RPL24, PRC1, USP36, PSMG4, RAD9A, RPS27A, ERH, MDN1, TAF6, EIF4A3, PSMD13, RAE1, RPP30, RPLP0, CFLAR, HYOU1, NSF, H3C15, SNRNP70, PRIM1, WARS1, POLR1F,
IMP3, WNK1, TOMM22, RPS17, RPAIN, YKT6, GMPS, NAA50, SRP54, RBBP5, PSMD6, RPP40, DYNC1I2, RACGAP1, POLR2B, AURKB, SRSF1, UFD1, LSM7, RMP64, NDC80, DDX41, NMD3, EFTUD2, SRBD1,
RPS8, NUS1, PSMB2, CFAP298, CRNKL1, CSTF1, GTF2B, EIF1AD, RAD21, EXOSC4, TUBG1, CIAO2B, NCBP1, ANAPC4, RBM39, PELO, RTCB, RPAP1, EIF2B2, CLP1, PMF1, ZNF830, RABGGTB, SF3B1, PAM16,
EIF3D, SLU7, SF3B2, HMGCS1, HINFP, RPL27A, RBM14, ILF2, COPS4, TBCB, DHDDS, SRP14, SNRPC, BRIX1, GPN1, PSMA4, LETM1, OIP5, COPE, CENPK, AURKA, INTS1, PRPF38B, NIFK, MARS2,
SEC61A1, TRAIP, ELP3, DYNC1H1, SUPT5H, CENPW, DAD1, YARS2, RPA2, SNW1, NACA, TICRR, GPN3, GSPT1, KRR1, LONP1, GINS4, PWP2, POLR2D, CTCF, SLC39A7, MMS19, THOC7, MED11, SYF2,
PHB1, BORA, RPL17, CDC23, CNIH4, CDAN1, SNAPC1, RPL35, PPP1R10, TBL3, PCBP2, RPL5, ZNHIT2, RPL7A, INCENP, UBE2M, BMS1, PSMC5, RPS3, NOP16, ANAPC2, CUL1, DHPS, SNRNP35, MTOR,
ELL, NOL9, VARS1, GRWD1, XRN2, TRPM7, SAP30BP, SAP18, RPS24, TBCC, NOP56, SNRNP27, VMA22, POLR2G, DCTN5, RPS19, PSMC2, CHMP5, ANAPC15, TRIAP1, SDHB, CSE1L, GAPDH, ZMAT5, RAD51D,
EPRS1, EXOSC10, CYCS, PPA1, RPL18A, HNRNPC, NUP93, SF3B5, SNRPG, UQCRH, IARS2, BIRC5, PSMC6, UBA3, WDHD1, IPO13, GTF2A2, NOB1, PYROXD1, GTF2E1, PES1, NOP9, HDAC3, CHERP, CIAPIN1,
ARMC7, SACM1L, ELP1, MCM4, PHB2, TINF2, SENP6, PPP1R8, KRABD5, TMA16, H2BC11, LSM3, BYSL, JAZF1, POLR1H, CPSF3, AQR, PTPN23, FNTB, RPL26, RPL38, MCM6, POLD1, POLR3C, NVL,
SF3A3, SNAPC2, CHD4, ZNF574, CDC42, CDC40, CEP131, DNM2, RPP14, ACO2, PABPN1, RPS25, SYMPK, SKA3, RPS12, ILF3, EIF5, POLR1B, TAF5, SMG1, RPS14, COPS8, CDK9, RPS28, NUTF2,
YJU2B, POLR3F, RFC3, CENATAC, TOMM40, PFDN6, TRAPPC1, ANKRD20A2P, CDC6, YEATS4, KIF23, NAT10, SPC25, MPHOSPH10, CTDP1, PPP4C, CAPZB, GEMIN6, TBCD, OR4F4, ARCN1, PCID2, CDIPT, DDX42, KIF18A,
NUP133, HSPE1, ACTR2, FCF1, DCTN6, NAE1, SMG6, SNAPC5, RNMT, NAA15, DHX15, CHAF1A, MRPS21, RPA3, PRKRIP1, POT1, SHQ1, TAMM41, TFIP11, TRAPPC4, ECD, CDT1, UPF1, CDC37, GTPBP4,
WRN, PSMD11, KRI1, WDR5, NOL6, SNF8, TNPO3, CCT2, RRS1, RPL36AL, DDX23, GTF3A, SON, WDR77, PRPF4, BRD4, NCAPD3, NDOR1, ATR, PCF11, PAXBP1, RFC5, BOP1, POLR1E, PSMC1,
HSCB, DHODH, BUB1B, SPRTN, GNB1L, TERF2, RBBP6, MIS18BP1, EIF6, GBF1, NXF1, AFG2A, ROMO1, PPAN, DMAP1, PRPF40A, BANF1, AHCY, WDR3, TOPBP1, CCNH, PCBP1, RPL36, TMEM258, EIF5A,
UBA2, PSMD2, NOP10, COPZ1, UBR4, PGS1, ELAC2, VHL, SDHD, NFYC, NLE1, RBM17, MCM3, UPF2, CTU2, THG1L, ANKRD49, SEPSECS, MDM2, HNRNPL, PKM, ACTR8, KANSL3, UBE2N, HSPA5,
INTS4, MOCS3, GRPEL1, AHCYL1, THOC1, UBE2I, FIP1L1, INTS5, DARS1, RPS18, ZNF492, CSNK2B, DDX27, RFT1, EXOSC6, EIF4B, SMC3, LARS1, EIF2B1, PIK3C3, SUPV3L1, ABCE1, TUBGCP5, U2SURP, RPS3A,
RBM19, AK6, UTP18, TAF7, TSPYL5, SART1, BRIP1, PRPF3, NMNAT1, PPP1R15B, SASS6, EBNA1BP2, ALG1, LSM6, EIF3H, VMP1, EXOSC5, PWP1, POP7, GARS1, RPS23, RRN3, MRPL21, INTS7, DPH3,
CEP43, RPL15, ACTR6, TP53RK, PABPC1, SLC7A5, PLRG1, TLN1, SART3, BRF1, ESS2, EIF3F, CEBPZ, CCT5, RBBP4, PSD4, HNRNPU, RAD51, CHORDC1, H2BC13, URM1, UMPS, RGPD6, CHCHD4, ANAPC1,
ZNF559, PKMYT1, NOP14, PSMD1, GTF2H4, VPS28, CACTIN, MAT2A, TMED7, LCE1C, PPARGC1B, SRRM1, RPL23A, TPI1, SCFD1, SRP72, LSM4, NOC4L, SNRPD3, FAM25G, ALG14, TARS2, PAF1, EXOSC2, RPS15,
NCAPG2, MED6, COG3, AHCTF1, VMA12, TTI1, SNAPC3, GTF3C6, FARSA, GFER, DDX51, TSG101, SEC61G, POLR3E, HSPD1, DNM1L, RPF2, RPN2, NDUFS5, POLA2, NRDE2, YEATS2, DDOST, HNRNPM, HAUS4,
AFG3L2, CDCA5, SDHC, CCT6A, KTI12, NOL12, GALP, PFN1, MAD2L2, CTNNBL1, OR1J1, UTP3, RCC1L, CCAR1, MVD, CMPK1, RRP1, TRAPPC8, MED4, MRPL33, PLK4, ALG1L1P, IPO9, SOD2, ZNF207,
TBCA, TSEN2, NUP214, MFAP1, NCAPD2, VPS41, DIS3, USPL1, DDX47, EFL1, RPL13, PSTK, MRPL12, ELP2, ESF1, HAMP, SMG5, RPAP2, TERF1, GNL2, NAPA, CPSF2, SRCAP, CENPA, NUBP2,
PDAP1, XRCC3, MED18, MRPL4, NCAPH2, TARDBP, AGAP6, SGO1, GMPPB, UROD, MNAT1, EEF1A1, SNIP1, TTI2, PSMD12, AAMP, XRCC2, TRAPPC11, BANP, SRFBP1, ATF4, NUP205, POP1, RARS1, INTS2,
POLR2K, FMC1-LUC7L2, CUL2, CDC73, TTF2, OTOP1, KAT8, TIMM13, VIRMA, TOP3A, VPS13D, DCLRE1B, POLR2F, NUP160, TAF8, MRPS23, CINP, ZNHIT3, GPS1, GEMIN7, RTF2, C9orf78, FBXO5, VPS51, TRAPPC5,
PGD, ERCC2, RBM48, SNAPC4, SURF6, MRPL49, ZNF284, EP400, XPR1, VPS18, MCM3AP, RAD51C, EEF1B2, RRP15, EPN3, CYC1, SRP68, PPIL4, CCDC86, TOP1, UXS1, PSME1, ICE1, ST20-MTHFS, NOL8,
TPT1, RBMXL1, TSEN54, PSMC4, RIOK1, QRSL1, PTPA, NRF1, GOSR2, GPX4, RAD17, ZC3H8, FNTA, SIN3A, SLC7A6OS, TTK, GNL3, POLD2, USP8, HNF1B, SLC3A2, RBM18, ZC3H18, ARHGEF7, CHTF8,
NDUFAB1, TAF1B, UBE2D3, EMC7, KAT5, PI4KA, WDR7, SKIC8, URI1, UBE2L3, GTF3C2, TSC2, RBM28, MOG, PPP1R2, TICAM2, DNAJC11, STX5, NUP43, METAP1, GINS3, FEN1, COX7C, FAM86B1, CBX1,
SRSF10, SUPT16H, SEM1, PREB, ATRIP, IPO11, NUDT4, PSMG3, SEH1L, NUMA1, TIPIN, PPP1R7, DDX18, GRB2, BCLAF1, TUBGCP4, MED17, ABCF1, OGDH, EXOC3, DOLK, MEPCE, POU5F1B, CNN2, POTEG,
RPS7, NSMCE1, PPIL1, PDE4DIP, DSN1, RPL17-C18orf32, SLC35B1, RTTN, MED22, KCTD10, CMTR1, KRTAP5-7, MRPL10, ZNG1B, GLRX5, IFITM2, SDHA, HOXD13, DDX24, RPL34, STX18, NUP88, CPOX, H2AX, FXN,
TEDC1, AQP7, TIMM44, URB2, OSTC, FERMT2, NUDC, DENR, CENPT, SKP1, SMARCB1, NUBP1, SNRNP40, NOTCH2NLA, DDX21, COPS2, BDP1, LTV1, RMI1, NRBP1, CRIPTO, HGS, FDXR, CPNE7, GTF2A1,
MRPL57, KRTAP4-2, CAD, PDCD6, GTF2E2, MIS12, H2BC4, DCTN2, UBAP1, ZNF692, THOC3, RPLP1, RPS2, TUBA1A, EMC3, FRG2, PPIE, CHCHD1, CFAP20, PPP2R3C, INS, SGF29, XRCC5, RFK, SETD1A,
EIF2B4, WDR70, RAC1, THOC5, STRAP, GJA3, DNAJA3, ATP6V1E1, SLC25A3, TRNAU1AP, PPY, DOHH, EXOSC7, NOP53, VPS33A, IPO7, HLA-C, GTF2H1, EWSR1, DNAJC8, USP37, H2BC14, NELFA, MRPL45, SRSF11,
DDX11, ANAPC5, SMC4, NPEPPS, TEN1, TBC1D3B, DHX16, OLFML3, HJURP, RBBP8, ZBTB35, TNNT2, PRPF39, RPL6, NPIPA1, HS6ST1, MAGOH, COX5B, SMN2, GFM1, RCL1, LRWD1, OR1E2, RPL22L1, COX17,
TELO2, FNBP4, SF3B6, NHP2, MRPL15, CSTF3, NOL11, RIOK2, TFDP1, CCNK, TFAM, RPTOR, SPRR2G, DDX20, PSMB7, ATP6V1C1, INPP4A, CHMP3, MED21, STRN, VARS2, TFRC, NAPG, GTF3C5, ATP5MF,
MRPL43, SMNDC1, NAA20, RPE, PGAM1, NOL7, NOLC1, HYPK, EIF2B5, IDH3A, LRRC37A3, ORC1, NAA25, EEFSEC, C19orf53, EIF4E, PPP6C, BAP1, EARS2, AMD1, SUGP1, KIN, GTF3C1, ZFP36L1, NCAPH,
RPF1, TAF2, GCN1, ATP6V1H, AASDHPPT, UFM1, GAK, TMSB10, TUBGCP3, TADA2A, RPL30, TPR, SLC1A5, EIF2S2, TOMM20, PHAX, RPP25L, RIC1, NUP107, SPDL1, PDCD5, TEX10, ATP5F1D, ACHE, ERCC4,
FARS2, NSA2, PPRC1, DSCR4, MRPL32, ARFRP1, SARS2, CFL1, CNOT1, NPAT, SEC16A, SDHAF2, HMGCR, RBAK-RBAKDN, CENPH, LSG1, NUCLEOLIN, HUS1, COASY, RPP38, PMVK, BRCA2, RUMY2, PPP1R11, NUP62,
CAP1, TXNL4B, HSPE1-MOB4, H3-3A, SPATA31A6, IFITM3, POLR2H, NBEAL1, MED20, SRF, YBX1, POP4, MRPL41, TSLIG3B, DNAAF10, MRPS31, NBPF3, BRD2, TCOF1, GGTLC2, MYBBP1A, EEF2KMT, ISCA2, NMT1, GSDMA,
CYP2A13, UBA52, NAMPT, CSNK1A1, TTC1, EIF4G2, RPL28, TIMCC, CCT8, ARPC4, ZFR, MED9, AATF, ZNHIT6, EXOSC9, MRE11, ACTB, EEF1G, WDR48, TAF10, XPO5, IPPK, ZCRB1, PTCD3, MRPS14,
PAK2, INTS14, RTRAF, TADA3, TGFB1I1, TIMM9, POGZ, IYD, SLC25A26, GOLGA6A, EXOC4, MRPS6, UQCRC2, PPIL2, OR1D2, MRPL34, RFC4, ORC5, DCTN3, RAB7A, MYO1H, CDK11A, MED7, SPCS2, METTL14,
NDUFB6, BUB1, GEMIN4, MRPL53, PABPN1L, PTMA, TTC4, DHX36, IMPDH2, H2AC4, GOLGA6L1, MRGBP, NSMCE3, UTP23, TUBB8, TMX2, RPIA, MRPS12, PIGS, PNKP, MRPL16, AARS2, H2AC20, EIF4G1, UBIAD1,
EGLN2, CPSF6, ECT2, MRPL38, SLC7A8, MTPAP, KLHL11, GATC, PSMD8, CTR9, FANCA, NUMBL, RPS5, TSFM, DR1, DPY19L2, EXOSC3, RPL7L1, STARD7, RANGAP1, ACTR10, SMUG1, STAT5A, SMC6, MAD2L1,
MYADM, NFYB, PTBP1, CYS1, CHMP4B, SLC38A2, NHLRC2, RNF8, MRPS35, PTPMT1, ANKRD11, RNPS1, EXOC5, FTSJ3, PLA2G10, MRPS5, TMED8, LCN10, KLC2, USH1G, MRPL27, RNF20, MRPS16, GTF2H2C, CCNB1,
PPP2CA, GFPT1, NOC2L, DNLZ, SLC39A5, PPCDC, PNPT1, PYM1, FDPS, HARS2, SRRT, CWF19L2, AGAP5, GOLGA8K, HMGN2, ZNF816-ZNF321P, RBM42, INTS8, COX15, METTL3, CTU1, FAF2, CFD, HAUS6, GTF3C4,
ARID3A, BHLHA15, EIF1, GET3, PNN, MRPS18A, OR4K13, NCKAP1, DNAJC9, CUL3, MRPS11, ADAT2, LSM5, ATP5F1E, ZNF442, FAM32A, INO80B, DDX59, MKRN1, GOLGA8N, RNF5, ANAPC13, ACTR1B, KRT10, CCDC59,
LINC03124, SLC38A7, SET, AKIRIN2, MRPS22, MRPL39, GMNN, GTF2F2, GRAMD1A, MIPEP, NDUFB3, CADM4, RNF14, NOS1AP, OR2T3, DPPA3, SNUPN, OR7A17, SFSWAP, UTP25, ASPM, METTL1, OR5K2, WDR46, NDUFAF8,
VPS29, NFRKB, TSEN34, H2BC15, LCE1B, TPP2, USP39, SLC4A5, YY1, ATL2, PRRC2A, OR8A1, RARS2, CENPS, LENG8, PET117, NAA35, NELFE, ZNG1E, CENPE, ISG20L2, RFWD3, KIDINS220, STRIP1, CTPS1,
NDUFB7, ARGFX, SDAD1, FANCI, LAMTOR2, RPL41, SLC25A10, ARGLU1, NUCB1, NUP98, ZNF253, ADRM1, PSMG2, OR11H1, MRPL55, TMT1A, SPCS3, NPHS1, H2AZ1, EMC4, TXNRD1, PSME2, ZNF335, RBX1, UBE2T,
EXOSC1, NAF1, GTF2H3, NDUFB4, ANKS6, PGPEP1, SUGT1, 729574, PCDH1, ZFP69B, IFT70A, POLQ, SPDYE2, POLR3D, FAM133B, NDUFA6, OR8D1, H2AC14, PPIA, PFDN1, SDC1, FIS1, SERBP1, RTF1, SRD5A3,
SSB, NDUFA11, ACIN1, MRPS27, MRPL14, OR2M3, CACNB3, DNTTIP2, DHX9, BTBD9, DNAJA1, SRP19, YAE1, MFN2, OR10C1, TUBE1, STN1, FANCG, METAP2, CHMP1A, SPRR2F, ZNF254, FAAP100, INTS15, MRPS24,
MDC1, DIMT1, NCOA4, WDR25, RPS19BP1, TSC1, LARS2, ZNG1C, STIL, DXO, FLOT1, NELFCD, PXN, H2BC6, WDR24, CWC25, MCMBP, FGF10, ANGPT2, PLEKHG3, VPS72, RPS27, MANF, ZNF24, TMEM82,
COQ4, C1QTNF4, TUBA1C, RPAP3, NKAPD1, PSMG1, TBCE, ZFP90, PRELID3B, USP19, NPM1, FANCC, HCRTR1, RTEL1, RSRC2, ITGB7, AP2S1, ZNF468, PARS2, REV3L, SMAGP, TRMT5, DERL2, DDN, TAF4,
HMGA1, CCDC174, C8orf44, NDUFA8, FOXD4L6, WDR83OS, ORC3, DCTN4, KRTAP5-9, SPEF1, ALDOC, VPS37A, JHY, RFFL, PSMB1, CD2BP2, ACTG1, WHRN, USP17L5, COX5A, NDUFS8, DNAJB12, BHMT2, ETFB, KCMF1,
DYNLL1, GOLGA6L10, ZNF763, H3C13, FANCL, SARNP, KCNC3, H2AC13, LRRC37B, ACTR1A, WWTR1, CEP68, CDK2, C1QTNF1, LURAP1L, CDRT15P3, CS, OR2T4, PEF1, ZNF658, PIGH, MRPL18, ERVW-1, NOM1, PF4,
EIF5B, ARF4, GTF2I, BUD13, CHGA, TRIP6, HSF1, MTRNR2L8, AP2M1, DTD2, TMED2, UPF3A, SH3RF2, ATP5F1B, RNF40, MICALL1, ARRB1, GPAT2, OR4S1, TRIM49C, LSP1, ZCCHC9, DCTN1, MRPL50, LIN9,
TTF1, ZNF317, ZNF236, RGP1, MED28, COX6C, POLR1G, ILK, TUSC3, PARD6B, LYZL4, CENPC, RPSA, OR51E1, C1orf216, C1D, ADAT3, LRPPRC, KANSL2, ZSCAN20, DPPA5, H2AC6, CDC42SE1, MINDY2, WDR73,
CRLS1, MTRNR2L1, SLC16A5, TRMT6, COG2, CDV3, ZFP1, RPL13A, SRRM2, WDR36, EXOC7, DDX19B, TUBB3, ZBTB39, ZNF383, TBP, NUDCD3, ZDHHC17, SEC61B, FOXC2, TWF1, GRSF1, DDX6, TRNP1, CCDC9,
MRPS10, H2AC12, RRAGA, USP10, ALYREF, ATP5ME, UBE2C, TBC1D29P, OR4E2, NOPCHAP1, FANCF, NUP155, HECTD2, NDUFB2, POLRMT, ZNF687, GLTPD2, ADSS2, TNNT1, WBP1L, NFKBIE, KANSL1, TPRKB, BICDL2, PPM1E,
NRBF2, ANKRD31, MRPL28, UGP2, EEF1E1, SINHCAF, PPME1, MRPL2, PALM2AKAP2, NDUFB9

Screen: Cell-essential genes in SNG-M
To identify gene hits at an FDR < 0.05, ORCS estimated FDRs for the CERES Avana dataset using customized gold-standard positive and negative sets of genes. The custom positive set included genes essential in at least 90% of cell lines in both the CERES Avana dataset (PMID:29083409) and the 10 lines included in Bertomeu et al. (PMID:29038160). The custom negative set included genes essential in zero cell lines from one of the two datasets and in <=10% of the other dataset.
Cells: SNG-M (Endometrial Cancer Cell Line)
Setup: Timecourse, 21 Days
Phenotype: cell proliferation
